Experiment: MECOM KD HUMAN GSE16238 CREEDSID GENE 2341 UP
Species: Homo sapiens
Database: ChEA3 benchmark signatures
Content: genes that go up after a single transcription factor is knocked out, knocked down or overexpressed (GEO study)

Genes (300):
ACTB, ADAM10, ADAR, ADGRL4, AGPAT5, AIDA, ALDH1A3, ALDOA, ANXA5, AP2M1, AP3S1, AREG, ARL6IP5, ARMCX1, ARMCX2, ARMCX6, ARPC1A, ARPC1B, ARPC2, ATP1B3, ATP6AP1, ATP6V0D1, B2M, BEX3, BLOC1S5,
BNIP3L, BSG, CAPN2, CAPNS1, CCNG1, CCT3, CD164, CD59, CD63, CD99, CENPW, CETN2, CHCHD2, CHMP3, CLIC1, CLNS1A, CLTC, COPB2, COPS2, CREG1, CRELD2, CRYZ, CSRP1, CSTB, CTAG1A,
CTAG2, CTBP2, CTHRC1, CTSB, CTSL, CUTA, CXCL8, CYP1B1, DCTN3, DDIT4, DDOST, DSG2, DTX3L, DYNLT3, EEF1A2, EEF1G, EGR1, EIF3CL, EIF3I, EMP3, ENO1, ERP29, FAM171A1, FAM50A, FLNA,
FNDC3B, FTH1, FTH1P5, FUCA2, FUT8, GABARAP, GALNT7, GAPDH, GFPT2, GJA1, GOLPH3L, GORASP2, GPAT3, GPI, GPRASP2, GPX3, GRN, HEBP2, HERPUD1, HEXB, HIF1A, HLA-A, HLA-B, HLA-C, HMGA2,
HPCAL1, HPRT1, HSP90B1, HSPA13, HSPA5, HSPB1, HTRA1, ID1, IER3, IFI16, IFI27, IFI44, IFI44L, IFI6, IFIT1, IFITM2, IFITM3, IFNGR2, IGF2BP2, IGF2BP3, IGFBP6, IGFBP7, IL13RA2, IL6ST, IQGAP1,
IRAK1, IRF9, ISG15, ITGA2, ITGA3, ITGA6, KARS1, KDELR2, KRT18, LAMP1, LBR, LCLAT1, LDHA, LGALS1, LGALS3, LRP11, LSM1, LYSMD2, MAGED1, MAGT1, MANF, MAP2K1, MAPK6, MDK, MEA1,
MEST, MET, MGAT2, MGST1, MIF, MLEC, MLPH, MOB4, MRC2, MRPL36, MT1E, MT1F, MT1H, MT1HL1, MT1X, MT2A, MX1, NCOA4, NEDD8, NFE4, NFKBIA, NMD3, NOP58, NOTCH2, NPC2,
NPTN, NT5E, NUDT21, OAS1, OCIAD2, OST4, OSTC, P4HB, PAM, PARK7, PCYOX1, PDIA3, PDIA6, PGAM1, PGM1, PGRMC1, PHB2, PKM, PLAU, PLEK2, PLOD2, PLP2, PLS3, PLSCR1, POLR2J,
PPIB, PPIC, PPP1CA, PPP3CA, PRDX6, PRNP, PSAP, PSMC4, PTPRK, PTTG1IP, RAB13, RAB1A, RAB31, RAC1, RBM4, RNF149, RPL10, RPL12, RPL13A, RPL13AP6, RPL28, RPL3, RPL41, RPL8, RPL9,
RPLP2, RPN2, RPS14, RPS27, RPS5, RPSA, RRAGA, RRAGC, RRAS, RTL8C, S100A10, S100A11, SCRN1, SDF2L1, SEC11A, SEC11C, SEC13, SEC31A, SELENOS, SEPTIN2, SEPTIN9, SERP1, SERPINH1, SET, SH3BGRL3,
SLC20A1, SLC25A3, SLC35B1, SLC39A6, SLC7A11, SNX3, SPANXA1, SPANXB1, SPANXC, SPCS2P4, SPOCK1, SRP68, SRPX, SSR1, SSR2, SSR4, STRADB, SUMO2, SUMO3, SUPT4H1, SURF4, TCEAL9, TGFBI, TGFBR2, TIMP1,
TIMP2, TM9SF2, TMBIM6, TMCO1, TMED10, TMED9, TMEM181, TMEM200A, TMEM45A, TMSB10, TMSB4X, TMX2, TPBG, TPD52L1, TPT1, TRBC1, TSPAN13, TUBA1A, TXNDC15, UBC, UBE2E3, UBE2L6, UQCR10, VCL, WIPI1
